# BRD-K46056750_AZD-7762_SKBR3_3_h_1.11_um

Organism: Homo sapiens
Source: Harmonizome dataset LINCS L1000 CMAP Signatures of Differentially Expressed Genes for Small Molecules
Set type: small molecule perturbation
Association: gene-small molecule associations by differential expression of gene following small molecule perturbation
Measurement: gene expression by L1000 assay

Increased expression (31):
APOD, AURKA, CCL20, CDC20, CXCL10, CXCL9, DLK1, FABP7, FEZ2, FGF13, GAS1, GREB1, KCNJ2, LDLR, MFAP5, MYC, NFKBIA, PDGFC, RAB21, S100P, SCO2, SERPINF1, SH3BP5, SLC39A6, SLC7A11,
SUV39H1, TES, TUBB2A, WDR7, XIST, ZFP36

Decreased expression (35):
- ABCC4 (ATP binding cassette subfamily C member 4 (PEL blood group))
- ABCG1 (ATP binding cassette subfamily G member 1)
- AEBP1 (AE binding protein 1)
- AKAP12 (A-kinase anchoring protein 12)
- CADM1 (cell adhesion molecule 1)
- CD200 (CD200 molecule)
- CHGB (chromogranin B)
- CHN1 (chimerin 1)
- DHRS3 (dehydrogenase/reductase 3)
- EFEMP1 (EGF-like fibulin extracellular matrix protein 1)
- ENO2 (enolase 2)
- GALNT12 (polypeptide N-acetylgalactosaminyltransferase 12)
- GNAI1 (G protein subunit alpha i1)
- HOXA5 (homeobox A5)
- HPGD (15-hydroxyprostaglandin dehydrogenase)
- HSPA8 (heat shock protein family A (Hsp70) member 8)
- JADE2 (jade family PHD finger 2)
- JCHAIN (joining chain of multimeric IgA and IgM)
- LCN2 (lipocalin 2)
- LIMCH1 (LIM and calponin homology domains 1)
- LOX (lysyl oxidase)
- MECOM (MDS1 and EVI1 complex locus)
- MFAP4 (microfibril associated protein 4)
- OAT (ornithine aminotransferase)
- PDE10A (phosphodiesterase 10A)
- PTGIS (prostaglandin I2 synthase)
- PTGS2 (prostaglandin-endoperoxide synthase 2)
- RPS11 (ribosomal protein S11)
- S100A2 (S100 calcium binding protein A2)
- S100A9 (S100 calcium binding protein A9)
- SERPINE1 (serpin family E member 1)
- SNAP25 (synaptosome associated protein 25)
- TFPI (tissue factor pathway inhibitor)
- TRIM2 (tripartite motif containing 2)
- VTCN1 (V-set domain containing T cell activation inhibitor 1)
